# Ex Common Clps Cclps GSE109805 1

Organism: Mus musculus
Source: Enrichr library RNAseq Automatic GEO Signatures Mouse
Set type: genes differentially expressed between conditions of a GEO RNA-seq study

Up-regulated or higher (250):
2900026A02Rik, 4933411K16Rik, AB124611, Ccr9, Adgrg6, Adgrl1, Ahcyl2, Ahsa2, Akr1c12, Albfm1, Aldh4a1, Ang, Ankrd63, Arl5a, Atg12, Atg9a, Atp1b3, Azin2, Bank1, BC049715, Bdh1, Bfsp2, Btbd8, C920009B18Rik, Camk2d,
Cbx8, Ccdc187, Ccdc198, Ccn2, Ccser2, Cd55, Cd55b, Cd72, Cd81, Cd99l2, Cdh16, Cdh17, Chmp5, Cnn3, Cnr2, Cobll1, Col11a2, Col19a1, Cpeb1, Crem, Crip1, Csad, Csmd1, Cyp51, D16Ertd472e,
Dbn1, Ddx4, Dhcr24, Dnajc6, Dok3, Dpp4, Dync2h1, Ebf1, Echdc1, Efhd1, Endou, Epb41l5, Epm2aip1, Erich1, Esm1, Etv4, Etv5, Evl, Eya1, Fam174b, Fam43a, Fam78b, Farp1, Fas, Fdft1,
Fer, Fgf13, Filip1, Flnb, Fsip2l, Fyn, Gcat, Gcnt1, Gdf11, Gfra1, Gm10384, Gm9575, Gmip, Golm1, Gpm6b, Gpr119, Gpr12, Gpr141, Gpr174, Gpr25, Gpr34, Gramd2b, Grap2, Grb14, Gsn,
Gzf1, Hmga2, Hmgcs1, Hnf1b, Homer1, Hoxa10, Hoxa11, Hoxb6, Hspa2, Hspb3, Idi1, Igf2bp3, Ighv1-23, Ighv1-7, Ighv1-9, Ighv2-2, Il18r1, Il6st, Inava, Inpp5d, Irs1, Itga6, Itpk1, Itsn1, Elk3,
Kdm5b, Klhl41, Klra1, Klri1, Klri2, Lcn4, Ldlr, Lgmn, Lipg, Lix1l, Lmbrd1, Lss, Lvrn, Lztfl1, Marchf8, Mkrn3, Mllt3, Mn1, Morc1, Mroh3, Msmo1, Mvd, Myo1e, Narf, Nedd4,
Nefh, Net1, Niban2, Nlrp1a, Nnt, Nrcam, Nrg4, Nrgn, Ntng1, P2rx3, P2ry12, P2ry13, Paip2, Pals1, Pcsk9, Pde1b, Pde3b, Pdlim2, Pik3c2a, Plch1, Plekha2, Plekha7, Pnp, Rbp4, Ppm1f,
Ppp2r3a, Prkcz, Prob1, Prss16, Ptk2, Rab19, Rab43, Rabgap1, Raet1e, Rag1, Rasa2, Rasgrp3, Retnlb, Retreg1, Rgs7bp, Rnase4, Rpl7a-ps9, Scd2, Sdc1, Serinc5, Serpinb1a, Serpinb6b, Serpini1, Sfmbt2, Spp1,
Sh2d1b1, Shb, Sipa1l1, Slc16a10, Slc16a7, Slc26a11, Slc37a3, Slc44a1, Slc49a4, Slc4a4, Slc4a7, Lat2, Snap47, Acat2, Socs2, Sorcs2, Spata13, Spats2l, Spry4, Sqle, Srpk2, Srpk3, St3gal1, St3gal6, St6gal1,
Stam, Stap1, Sytl2, Tanc1, Tedc1, Tmem108, Tmem121, Tmem135, Tmem63b, Tmf1, Tnfaip8l2, Tnni1, Trappc9, Trim2, Tspan32, Ttc3, Ttll3, Tubb2b, Tyro3, Ugcg, Vamp4, Wdr35, Wnt10a, Zfp715, Zfta

Down-regulated or lower (250):
3830403N18Rik, Abcg2, Abhd4, Acot1, Acvr1, Acvrl1, Adam2, Adgrg7, Adgrl4, Adora2a, Afap1l1, AI607873, Alox5ap, Als2cl, Amot, Apol7e, Arhgap28, Armcx1, Armcx2, Armcx3, Armcx6, As3mt, Asph, BC026585, Bcl2l11,
Bin2, Bok, Bscl2, Btg1, Ca13, Casp1, Casp12, Casp4, Cc2d2a, Ccdc158, Ccl27a, Ccl4, Cd34, Cd7, Cd74, Cers4, Chdh, Cimap1b, Ckap4, Clec10a, Clnk, Cnn2, Cpa3, Crispld1, Csf1r,
Csgalnact2, Csrp2, Ctnnd1, Cx3cr1, Cyp27a1, Cyp2j9, Cyria, Dapp1, Dcaf12l1, Dipk1b, Dkkl1, Dnah8, Dock5, Echdc3, Eif4e3, Emcn, Enpp4, Enpp5, Hlf, Erbb3, Ern1, Fam117a, Fgl2, Flot2, Fmnl3,
Frmd6, FUT10, Fyb2, Galm, Gatm, Gbp3, Gcnt2, Gimap6, Glul, Gm5134, Gna15, Gpc3, Gpsm3, Gpx7, Gspt2, Gstm7, H2-Aa, H2-D1, H2-DMb1, H2-Eb1, H2-K1, H2-Q4, H2-Q6, H2-Q7, H2-T10,
H2-T22, H2-T23, Havcr1, Hdac11, Hemgn, Hexa, Hsd3b7, I830077J02Rik, Ica1, Ifi209, Ifih1, Ifitm3, Ighj1, Iigp1, Ikzf2, Il15, Irf1, Irf8, Itgb7, Itih5, Jcad, Jdp2, Khdrbs3, Klhl4, Laptm4b,
Lcp2, Lpcat2, Lrrk2, Ltbr, Ly6a, Ly6e, Ly86, Lyz2, Lzts2, Mansc1, Map7, Map7d3, Mapkapk3, Matk, Mc5r, Mdfic, Mecom, Hgf, Mmp8, Mras, Ms4a6b, Ms4a6c, Msantd3, Msl3l2, Mylk,
Naip5, Nfe2, Nfil3, Niban1, Nkx2-3, Nod1, Npl, Nr4a1, Nwd1, Nxpe4, Oas1a, Oas1g, Obsl1, Ocrl, Padi4, Pcbp3, Pdzk1ip1, Peli2, Pfkp, Pgr, Phactr2, Phf11b, Pim1, Pkia, Plaat3,
Ppp1r36, Ppt2, Prodh, Psma8, Psrc1, Ptpdc1, Pygl, Qng1, Qsox1, Rab38, Ralgps2, Rangrf, Rasa4, Rbfox2, Rec8, Rhobtb3, Rnf144a, Rnf217, Robo3, Robo4, RP23-92D22.3, Rsad2, Rtl8a, Rtl8b, Rtl8c,
Runx2, Sell, Selplg, Sestd1, Sgk3, Shisa8, Sik1, Slc27a6, Slc35d2, Slc36a4, Slc44a2, Slco3a1, Smap2, Snx10, Sorbs3, Sorl1, Sp100, Sp110, Spn, Stat4, Sytl4, Tbc1d2b, Tbxas1, Tceal1, Tceal8,
Tex2, Tlcd2, Tlr12, Tmed3, Tmem176a, Tmem176b, Tmem205, Tmem229b, Tmem26, Tmem268, Tmem273, Tmem40, Tmem98, Trbc2, Trf, Trim30a, Trpc6, Ttc39c, Unc93b1, Vill, Vldlr, Vopp1, Wdr86, Zcchc3, Zfp521

Study: GSE109805
